Gene set: Ritonavir-1200 mg/kg in CMC-Rat-Kidney-1d
Species: Rattus norvegicus
Database: Enrichr library DrugMatrix
Set type: genes differentially expressed in rat or human cells and tissues after a compound
Resource: https://ntp.niehs.nih.gov/drugmatrix/

Up-regulated or higher (298):
Sertad1, Hp, Tubb4b, Man2c1, Hypk, Ctsf, Nlgn2, Oplah, Fabp1, Kifc1, Pgcka1, Acp2, Abhd8, Baat, Cisd3, Trappc1, Mrps24, Rho, Ppp1r1a, Slc2a5, Ptpn6, Zdhhc16, Rps6, Cnppd1, C5h1orf210,
Pyroxd2, Sar1b, Apoe, Cggbp1, Clec4a3, Acaa2, Tln2, Tcp1, Ddx24, Ptpa, Samd9, Agrn, Cog2, Pkd2, Naxe, Nr1h4, Gc, Msrb1, Psmb7, Manbal, Gpha2, Kptn, Atp1b1, Shmt2, Ndufa5,
Clpp, Atp6v0e2, Babam2, Med25, Tmem218, Zfp219, Tyro3, Sctr, Fcgrt, Klc4, RGD1563521, Mrpl16, Rbp1, Tacr1, Krt7, S100a4, Fam98a, Slc17a5, Banf1, Ndufb8, Tmed10, Mif, Gmppa, Inmt, Sf3b2,
Tyrobp, Atp13a1, Tmem50a, Tor1b, Ralb, Nedd8, Dis3l, Gstp1, Tpm2, Pop5, Pcolce, Tmem176a, Usp18, Ntmt1, Ythdf1, Tmem147, Katnbl1, Pfdn1, Sgta, Itpa, Mcrip2, Ezr, Plbd2, Mrps11, Ctsl,
Psme1, Ube2l6, Mrps5, Khk, Ttc1, Hnrnpm, Timm13, Psmb4, Amfr, Apoc1, Ncln, Ap2m1, Cox19, Macrod1, Lsp1, Rps15, Alad, Rnf19a, Dao, Ldhd, C1qc, Paxx, Fahd2a, Diaph1, Eif2s1,
Slc19a1, Urod, Baz1b, Lrrc42, Serpina3c, Vamp5, Slpi, Pmpca, Capg, Mpst, Haao, Ndufa10l1, Ankmy2, Anapc5, Gss, Cops4, Usp5, Tagln2, Bsnd, Gng13, Espn, Rab11fip5, Exosc4, Glyatl2, Akr7a3,
Wfdc2, Mtarc2, Dpp7, Psmd4, Gsta2, Dph3, Slc6a18, Tns1, Gda, Bola1, Use1, Psmb10, Hspbp1, Psmc2, Ephx2, Serpini2, Uqcc2, Hspa8, Tarbp2, Ada, Fgf9, Slc22a1, Dync1li2, Ddc, Triobp,
Vps51, Fst, Prph, Tmem38a, Gle1, Npc2, Tst, Calml4, Itga7, Clns1a, LOC100125365, Oas1k, Nsmce1, Lhpp, Osgin1, Flna, Aif1, Dusp11, Cln6, Psmb3, Pitpnm1, Cops6, Kcna2, Fuom, Ubl4a,
RGD1564906, Rbbp6, Mbd3, Ppp1ca, Adam15, Eif3g, Hddc2, Cope, Plcg1, Trappc6a, Rrp7a, Rpl21, Puf60, Cox14, Nufip1, S100a16, Fcgr3a, HSD3B, C1qb, Eif5, Nomo1, Ghdc, Hrg, Eif3h, Asic3,
Hmga2, St3gal6, Apoa2, Gbe1, Psma6, Naxd, Acadvl, Lrpap1, Pet100, Atp6v0b, Arl2bp, Pcbp4, Laptm4b, Pitpnb, Anpep, Entpd4, Usp3, Slc22a18, Cxcl9, Uap1l1, Acaa1b, Gmfg, Rarres2, Tmem256, Lamp1,
Nat8f3, Dynll2, Polr2i, Mmp9, Akr1b1, Ccdc22, Abcb6, Lgals3bp, C1qa, Stx5, Clk4, Akr1a1, Mrpl45, Ndufs7, Prelid1, Odc1, Pmvk, Ip6k1, Fn3k, Adnp, S100a13, Thap3, Ppfia4, Cyp2c6, Eef2,
Irf7, Dus1l, Rpl12, Fcf1, Psmc4, Rhog, Fbxw5, Ms4a7, Nme1, Tmed9, Mrpl28, Prodh2, Eif4a1, Nudt16l1, Rps19, Mrps33, Cdhr5, Wdr12, Dnajc15, Gadd45gip1, Fbxo9, Zfand6, Ppie

Down-regulated or lower (302):
Sert1, Snx2, Vdac3, Srsf11, Ndufv2, Umod, Fbp1, Tceal9, Cdo1, Echs1, LOC685548, Nlrp6, Pttg1ip, Dio1, Tram1, Ces1c, Psma1, Cdc50a, Gnpnat1, Gdi2, Selenof, Iah1, Hadhb, Srsf5, Emc3,
Galnt11, Tm9sf2, Plpbp, Slco1a1, Tbca, Suclg1, Sult1c2a, Bcap31, Hnmt, Gsta3, Degs1, Rida, Uso1, Sdcbp, Tpm4, Rps20, Aldh6a1, Epcam, Npm1, Wsb2, Cmpk1, Gsr, Mpc1, Rpl10, Cth,
Kiaa1191, Cyb5a, Csrp1, Rbm39, Sdhd, Cfl1, Swi5, Rab11a, Nek7, Dstn, Nit2, Ndufb10, Cltrn, Pck1, Sod1, Lamp2, Nedd4, Hspa5, Copb2, G0s2, P4hb, Pnp, Hsbp1, Fbln5, Abhd14b,
Cox5a, Wls, Kdelr2, Mtch2, Rpsa, Snx6, Ppfibp1, Gspt1, Fth1, C10h5orf15, Slc4a4, Ibsp, Pah, Vdac2, Cs, Cxxc5, Itm2c, Nptn, Eps8, Crtap, Snrpel1, Dhtkd1, Micos10, Acss2, Acox1,
Fahd1, Dusp3, RT1-Da, Ybx1, Lrp2, Snw1, Dpys, Rab29, Mrpl18, Slc37a4, Cltc, Timm23, Pdcd6, Cdc42, Mrpl53, Sccpdh, Slc27a2, Nedd4l, Comt, Fmc1, Acadm, Ndufb5, Hnrnpf, Mrfap1, Enpep,
Prdx1, Snx3, Cox7b, Selenop, Tmbim6, Slc25a3, Ccni, Thnsl2, Sdhb, Pnrc1, Serp1, Wbp2, Btf3, Etnk1, Pgam1, Trir, Ndufb7, Uba2, Upb1, LOC103690178, Atp5mc2, Hibadh, Fah, Pcbp1, Eci3,
Col4a5, Atp5f1d, Pole4, Gstt3, Atp6v1a, Marchf6, Smpd1, Anxa1, Igfbp5, Acta2, Lyz2, Txn1, RGD1565889, Amacr, Hspe1, Kdelr1, Igfbp3, Cdh1, Bkgd, Rnf5, Hao2, Ctsh, Slc38a2, Cmbl, Mgst1,
Slc3a1, Gatm, Chchd3, Calb1, Atp6v1f, Vps29, Rraga, Nit1, Adi1, Pdia3, Irf2bpl, Me1, Atp5f1c, Septin2, Ak3, Nudt4, Chd1l, Rpl23, Atp5mc1, Zfp36l1, Atp5po, Fxyd2, Ggh, Rps3a, Arf4,
Gclc, Ugp2, Tsc22d1, Fh, Acy1, Ppp2r1b, Bsg, Aspa, Canx, Ndrg1, Cnn3, Dnpep, Fam120a, Bckdk, Rheb, Pgk1, Rps11, Glod5, Hipk1, Cd74, Hnrnpk, Tardbp, Sub1, Rps17, Herpud1,
Spag9, Cdkn2c, Atp5pb, Ccdc47, Tagln, Aadat, Uqcrc2, Auh, Copa, Cryab, Mal2, Coa5, Atp5f1a, Selenbp1, Hsd11b2, Rpl6, Cr1l, Anxa5, Hmgn1, Gclm, Psph, Sephs2, Pgrmc1, Ivns1abp, Cd63,
Agxt2, Nme2, Txndc12, Camk2n1, Mcee, Bri3, Palm2akap2, Sptbn1, Dek, Ppp1cc, G6pc1, Egf, Tmem14c, Actr10, Crym, Ppp2ca, Defb1, Rab11b, Cyp2e1, Hp1bp3, Spp1, Atp5mc3, Idh3g, Ldhb, Sypl1,
Rab5if, Calm2, Scoc, Golga7, Abhd17c, Tmed2, Mrpl41, Atp6ap2, Cstb, Cycs, Rnf130, Tpt1, Rfk, Map4k3, Fmo3, Lactb2, Bola3, Bckdhb, Ndfip1, Ethe1, Pacc1, Pts, Cpeb4, Fbxl5, Sostdc1,
Chpt1, LOC690109
